Fisetinidol
Homo sapiens, Enrichr library LINCS L1000 Chem Pert Consensus Sigs

Set type: genes differentially expressed after treatment with a drug or compound
Resource: https://maayanlab.cloud/sigcom-lincs/#/Download

Up-regulated or higher (250):
ABAT, ABCA2, ABCC5, ABL1, ABLIM1, ACD, ACKR3, ADAM28, ADAMTS5, ADGRG2, ADGRG6, AFP, AGT, AKR1B10, AKR1C1, AKR1C2, ALDH3A1, ANGPTL2, ANGPTL4, ANKRD10, APLP1, APOD, ARHGEF40, ARMCX3, ARMCX6,
ASPH, ATP6V1D, ATP8B1, BGN, BZW2, C2CD5, C3, CA12, CA2, CADM1, CAPRIN2, CASP7, CBS, CCDC86, CCNG2, CFB, CGA, CHD7, CHST15, CKLF, CLGN, CMAS, CNPY3, COL15A1, COL7A1,
COL9A3, CPE, CPNE1, CPS1, CREB3L2, CRLF1, CTSW, CX3CR1, CXCL6, CYP26B1, DDIT4, DDX42, DHRS2, DHRS7, DKK1, DLK1, DNAJC12, DSG2, DUOX2, EEF1A2, EFHD1, ELP1, ENO3, ENPP1, EPB41L1,
ERGIC2, FBXO2, FBXW12, FGFR4, FSD1, FTO, FXYD2, G0S2, GAS2, GATM, GDPD3, GLA, GNAS, GOLGA8H, GOLT1B, GPC3, GPX2, GPX3, GRB14, GSTM3, GTPBP2, HAUS2, HERPUD1, HEY1, HNRNPA1,
HNRNPH1, HSPA1A, IFRD2, IGFBP5, IGSF1, INHBE, IPO13, ITGAV, JUND, KDM3A, KRT14, KRT17, KYNU, LAMB1, LCN2, LGALS1, LGALS3BP, LITAF, LMCD1, LOXL2, LYPLA1, MAGEA1, MAGEA12, MAGEA3, MAGEA6,
MAGED2, MAGT1, MAMLD1, MAN2A1, MAP7, MB, MGP, MMD, MYBL1, MYL4, NAT1, NBEA, NDRG1, NDRG2, NEBL, NID1, NOL3, NOVA1, NPTX2, NPY1R, NRCAM, OFD1, OLFML2A, OPHN1, PAX6,
PCSK1, PDCD4, PDGFD, PEG10, PEG3, PFKFB3, PFN2, PGBD5, PGF, PI3, PIM1, PIP4K2C, PJA1, PLAAT3, PLAGL1, PLOD2, PMEPA1, POGLUT2, POLR1B, PRF1, PRR11, PTHLH, PWP1, PXDN, RAB40B,
RECQL, RELN, RHOBTB3, RNF167, SCG5, SCGN, SDC2, SEL1L3, SELENOP, SERPINA6, SERPINA7, SERPINB3, SERPINB4, SEZ6L2, SGCE, SLC35G2, SLC38A1, SLC39A14, SLC6A14, SLC7A11, SOX10, SOX9, SPATA20, SPINK1, SPINK2,
SPOCK1, SPON2, SRC, SRPX2, STARD13, STC1, STC2, STX1A, SULT1C2, SUPV3L1, SYT17, TBL1X, TCEA1, TCN1, TESC, TF, TFF1, TFPI2, TGFBI, TIMM17B, TIMP4, TMBIM4, TMEM45A, TMSB15A, TNFAIP6,
TNFRSF10B, TNNC1, TNNT1, TNS3, TPBG, TRPS1, TSPAN13, TSPAN15, TTR, TUBB2B, UAP1, UCP2, UGT2B28, VASH1, VCAM1, VEGFA, VLDLR, WIPI1, WNT5A, WWTR1, XBP1, YWHAE, ZBTB38, ZNF160, ZNF721

Down-regulated or lower (245):
ACOT7, ACP5, ACTG2, ACTN1, ADH1B, AGTR1, AKAP12, ALOX5, ALPL, ANO1, AOC1, AP2S1, ARNT2, ASXL2, BCL11A, BCL2A1, BMX, BPI, BST1, BUD31, CALCRL, CALD1, CAPN3, CAPRIN1, CAVIN2,
CCDC85B, CCR2, CD40, CD46, CD48, CD52, CD55, CD9, CDC42EP3, CDH1, CEACAM1, CEACAM8, CHN1, CKS2, CLEC4A, CLIC5, CNN1, COPS7A, CPA3, CTNND1, CTSZ, CXCL14, CYB5A, CYBB, CYBRD1,
CYCS, CYP1B1, CYP4A11, CYP4B1, CYTIP, DAPK1, DCN, DDX3Y, DEFA4, DEGS1, DSTN, EDNRB, EGFL6, EGR3, EHF, EIF1AY, ELANE, EMP1, EMX2, ENC1, EPAS1, EPCAM, EPYC, ESRP1, F2RL1,
FABP6, FBL, FBLN1, FCGR2B, FCGRT, FCN1, FGD6, FGFR2, FIS1, FRY, FXYD3, FYB1, FZD10, FZD6, GADD45B, GALNT3, GDE1, GIMAP6, GNAQ, GPNMB, GPX1, GRB7, GREM1, GYPC, HOXB6,
HPGD, HSD17B6, HSPA2, ID4, IFIH1, IGF2BP3, IGFBP2, IGFBP4, IL27RA, IL7R, IRS2, ITGA6, ITGBL1, JAG1, KCTD12, KDM5D, KLF10, KLF4, KRT19, KRT5, KRT7, LAMP3, LAPTM4B, LBH, LEPR,
LIPT1, LPAR6, LTBP1, LTF, LXN, LY96, LYST, MAFF, MALL, MAOA, ME2, MECOM, MELK, MFAP5, MGAM, MME, MMP12, MMP7, MNDA, MOAP1, MPO, MRPL23, MRPS12, MS4A3, MYB,
MYCN, MYH10, MYH11, MYLK, NEDD9, NFATC3, NFE2L3, NRGN, NRP1, NT5E, NVL, OAS2, ODC1, PFDN5, PID1, PLCB1, PLEKHF2, PLN, PLPPR4, POLR2I, POLR2L, POSTN, PPFIBP2, PPP1R15A, PRAME,
PRG2, PRSS8, PSMB8, PSMD3, PSMF1, PTGIS, PTPRO, PYCARD, RAB4A, RAMP1, RESF1, REV3L, RGS4, RNASE1, RNF138, RPS4Y1, RTN3, S100A8, SAP30, SCGB1A1, SCGB1D2, SERINC5, SFRP4, SFTPA2, SFTPB,
SFTPD, SH3YL1, SLC15A2, SLC1A1, SLC43A3, SMCHD1, SMNDC1, SORL1, SOX17, SPINT2, SRD5A1, SRGN, STK32B, SUCLG2, TACSTD2, TBC1D8, TEX10, TFPT, TGFBR2, TGM2, THBS1, THEMIS2, TIAM1, TIMM9, TLR4,
TMPRSS2, TNFSF10, TNFSF4, TPM2, TRIB2, TRIM14, TRIM22, TSPAN14, TSPAN8, TSPYL5, TXNDC9, UBE2E3, UBE2S, UQCRFS1, UXS1, VAMP5, WDR7, WEE1, ZCCHC2, ZNF586
